Organism: Homo sapiens
Source: Harmonizome dataset LINCS L1000 CMAP Chemical Perturbation Consensus Signatures
Set type: small molecule perturbation
Association: gene-small molecule associations by differential expression of gene following small molecule perturbation
Measurement: gene expression by L1000 assay

Increased expression (217):
ACAP1, PUS7L, FYB1, RARRES1, SBNO1, TGFB2, PHACTR2, FUBP3, GIT2, PFKFB2, RPIA, GLOD4, SACS, CD177, FAM234B, APOBEC3B, DENND1B, KLF12, CHST11, PLA2G3, SLC9A2, CNN3, MORF4L2, DRC9, HSPA2,
S100A7, NR5A2, P3H2, SHQ1, PIGR, ABL1, C9orf40, MT1HL1, ARMCX4, FABP5, TMEM38B, MAK16, C1QA, FOXE1, UST, PHLPP2, MRPL35, THBD, KRT24, TMEM147-AS1, HMGA2, DHRS7B, HSD3B2, NSUN6, TOR1AIP1,
PTEN, SMPDL3A, GLUD1, DCHS1, CD7, ADGRL4, IL1RAPL1, GUCA2B, CA14, MT1H, ARHGAP12, STEAP1B, GFRA2, ENSA, NRAP, SH2B3, EPHX2, CARD9, SYCP2, CYP2A13, TAF1B, JOSD1, TIMM8A, CHD1, AGO3,
QTMAN, PDK4, ISG15, ACSS3, PSME4, APIP, GPD1L, STAC, CDO1, UBR2, CASD1, GPN3, KPNA4, ABCA1, MTHFR, EIF2AK3, POLR3G, CD1E, CNTRL, SNX16, ANK2, RNASEH2B, IGSF1, LINC00939, CA4,
PDE8B, MT1G, ZNF331, KCTD3, ERAP1, SULT1B1, GPR65, USPL1, SMC6, TRDMT1, SERPINA3, RSPH14, RADX, ACHE, EMILIN2, ABCB7, ANKRD1, KLF9, SSR2, ANKRD27, GUCA2A, CNN1, TRAF3IP3, ALPL, MOCS2,
DXO, TDRD1, ZDHHC17, IFT27, KRT20, CNNM1, IL1R2, CD2AP, OTUD7B, UFM1, BCCIP, DUOX1, NCF4, HLA-DRA, IQGAP2, DNASE1L3, FAM114A2, NXPE4, CDKL1, DLEU1, TARDBP, CD1B, CRABP1, EIF2B1, CYP17A1,
TMPRSS2, LIN7A, ELL2, INSL5, SMCO4, LYZ, SRRD, IGF2BP2, IL18R1, DNMBP, IKZF5, F12, TRIM24, ADAMDEC1, KDM3B, PARK7, SYTL2, ARMCX3, CHORDC1, BIN2, TXLNG, SLC7A6, CLCN4, DMXL2, NTRK1,
KAT8, GTF3C4, RNASEL, MAP3K1, KAT2B, ARHGAP15, SCN7A, PPARGC1A, LY6G5C, PLAAT2, PRPF18, DHX32, TTC13, PDSS1, CDC7, SLC22A4, RNF5, FCER1G, SLC4A4, CACNA2D1, MIS18A, PGC, NR2C2, CNGA1, RSU1,
ITGB1, IL6ST, CHPT1, TRIB2, TCP10L3, CAAP1, LCP1, DUSP1, FZD7, KRT12, ASTN1, C1QB, C11orf71, SOCS1, PIAS2, HSPB6, CWH43

Decreased expression (267):
HSP90B2P, CBR1, ITGB5, STK25, LIG1, NUP62, RAE1, RASSF7, SPTBN2, PAQR4, KIF3B, PRSS21, STX1A, BLCAP, LRPAP1, PRKD2, MMP14, PLXNB1, BHLHE41, EMX2, ZNF135, MSLN, FBXW12, FARP2, CLDN3,
NDUFA10, PDYN, PGR, TJP3, SMARCD2, PHF20, PLEKHG3, TFAP2A, DUSP4, IL20RA, PHLDA3, SLC35H1, SSH3, PRPF19, ETS2, PKP3, TELO2, EI24, FKBP2, TINAGL1, RAD9A, TFCP2, RPL19, U2SURP, TSEN34,
ZNF611, ERAP2, CCDC30, CD200, E4F1, NCOA6, PTGIR, CSNK1G1, MUC16, ST18, FMR1, WT1-AS, HOXB6, PRPF31, SCNN1A, KIAA0319, CD70, ABHD11, RAB17, APOL1, SYMPK, CLEC11A, ZNF768, ASRGL1, ZNF264,
UNC119, DOHH, DAPP1, CPSF1, EMD, TRAPPC6A, SCRIB, HNRNPF, CCNL2, PUF60, IFNA6, WNT2, KLK6, NFRKB, ZSCAN16, HAUS2, APOL2, KCNK15, ZNF133, HNRNPA0, PLXNA2, AREL1, ATXN1, KCTD7, ARL4D,
RUNDC3A, UBN1, IRS1, PADI3, COPS8, HOXB5, NCKIPSD, CUEDC1, CYTH3, RNF185, TALDO1, MXRA5, GOLGA2, INF2, CP, XRCC1, ELOB, SLC26A6, LIMS3, EYA2, DEPDC1B, ZNF701, LAMP5, NTSR2, ATP6V1B1,
CHD8, ARHGEF5, ZNF419, LRRC8E, PICK1, DCAF7, SLC9A8, LAMA5, HDLBP, ARPC1B, CPNE1, TWF2, PDAP1, NCAPD2, LAMC2, TAOK1, C14orf93, H2BC12, CELSR2, HOXA11, SLC12A9, RIMBP2, SLC6A20, TEDC2, IFNA16,
CHODL, KIAA0040, DIP2A, GSS, GTF2H4, GPAA1, RHOBTB2, ESR1, PATJ, AFG3L2, IFNB1, SLC30A1, PODNL1, MEX3D, PLCG1, TUT1, IFNA4, RPL29, CALHM2, SCD5, GRB7, TROAP, GALNT11, IER5, LGALS14,
AFDN-DT, MCM7, OR2S2, SFTPC, NDUFA3, GRINA, ZNF623, NDUFV1, LAMTOR2, ITGA3, MUC5B, TBC1D8, HTR2A, KLK11, CEL, RPS3, ZNF224, PCDHGA9, IL13, KLK8, ZNF835, L3MBTL1, HDAC11, BCL9, SAC3D1,
CDK5RAP1, TNK2, ZNF426, LRRC37A3, SPTLC2, RBM10, ZNF160, URGCP, TAS2R13, WDR82, PSMD1, SOX4, THBS2, SRRM2, SLC12A8, ZNF767P, ATP8B1, MAP3K4, HOXC4, NUP210, KCNMB3, CBLC, ZNF282, KMT2A, GSDMD,
GORASP2, TNS3, CARHSP1, NPY5R, KLK10, PLCB1, TOPBP1, SPATA2, ZNF205, PLPPR4, RPL3, VPS41, COL17A1, STK17A, PGRMC2, ZNF816, VCAN, TRPC4AP, TMEM63A, KLHL27, IFT22, ANKMY1, TSC22D4, CASP4, NPIPB3,
RPL11, NAP1L4, UBL4A, UNC93B1, PPP1R16B, PSMC3, DENND3, IFNA10, FHIP2B, SETD1B, AKAP8L, ELF3, ZFP36L2, DNAAF11, NT5E, PLXNA3, GSTT1

Set: BRD-K54839019
